Gene list: CPC014 HT29 6H-s1104-10.0
Species: Homo sapiens
Database: Enrichr library LINCS L1000 Chem Pert
Set type: genes differentially expressed after treatment with a drug or compound
Resource: https://clue.io/

Up-regulated or higher (49):
ACTN2, ALDOB, ANKRD12, ASB4, ATP11B, BNC2, C5, CASKIN2, CCDC144A, CCND2, CD40, CD81, CENPC, CLN3, ENSA, EP300, EPN2, ERLIN1, GAP43, INTS9, ITGA2, MBNL1, MLNR, NPY6RP, PLS1,
PLXDC1, PLXNA1, PLXNB1, PODXL, POLG2, PTK2B, RETREG2, RFPL2, RFX1, RITA1, RPL18, RPL31, SIKE1, SLC22A1, SLC30A10, SLC38A7, SLC3A2, SOD2, SPATA6, SPINK2, SPPL2B, SSTR3, TMEM258, TPM1

Down-regulated or lower (55):
- SMNDC1 (survival motor neuron domain containing 1)
- ALX3 (ALX homeobox 3)
- GNA11 (G protein subunit alpha 11)
- AKR7A3 (aldo-keto reductase family 7 member A3)
- ITPR1 (inositol 1,4,5-trisphosphate receptor type 1)
- ABCA6 (ATP binding cassette subfamily A member 6)
- ASMT (acetylserotonin O-methyltransferase)
- ADM (adrenomedullin)
- FBXO38 (F-box protein 38)
- DPP6 (dipeptidyl peptidase like 6)
- UBE3C (ubiquitin protein ligase E3C)
- SH3BP5 (SH3 domain binding protein 5)
- AMDHD2 (amidohydrolase domain containing 2)
- CA4 (carbonic anhydrase 4)
- ATP6V1C1 (ATPase H+ transporting V1 subunit C1)
- NUDT21 (nudix hydrolase 21)
- ZSCAN18 (zinc finger and SCAN domain containing 18)
- RBM6 (RNA binding motif protein 6)
- FAM149B1 (family with sequence similarity 149 member B1)
- MTCL1 (microtubule crosslinking factor 1)
- CDK5RAP3 (CDK5 regulatory subunit associated protein 3)
- HSD17B11 (hydroxysteroid 17-beta dehydrogenase 11)
- GRM2 (glutamate metabotropic receptor 2)
- CDC40 (cell division cycle 40)
- HLA-DRA (major histocompatibility complex, class II, DR alpha)
- AURKA (aurora kinase A)
- SESN1 (sestrin 1)
- CACNA1I (calcium voltage-gated channel subunit alpha1 I)
- AQP1 (aquaporin 1 (Colton blood group))
- CTTN (cortactin)
- ATP2C1 (ATPase secretory pathway Ca2+ transporting 1)
- NRAS (NRAS proto-oncogene, GTPase)
- ABCA5 (ATP binding cassette subfamily A member 5)
- CHRNG (cholinergic receptor nicotinic gamma subunit)
- ARHGAP33 (Rho GTPase activating protein 33)
- EN1 (engrailed homeobox 1)
- GTF3C2 (general transcription factor IIIC subunit 2)
- DOC2B (double C2 domain beta)
- NOS3 (nitric oxide synthase 3)
- IQGAP1 (IQ motif containing GTPase activating protein 1)
- DDIT4 (DNA damage inducible transcript 4)
- ID4 (inhibitor of DNA binding 4)
- AAK1 (AP2 associated kinase 1)
- LINC01565 (long independently transcribed non-coding RNA 1565)
- SLC27A3 (solute carrier family 27 member 3)
- PRPF18 (pre-mRNA processing factor 18)
- DIRAS3 (DIRAS family GTPase 3)
- ARID4A (AT-rich interaction domain 4A)
- DHRS9 (dehydrogenase/reductase 9)
- H4C4 (H4 clustered histone 4)
- HDAC6 (histone deacetylase 6)
- BHLHE40 (basic helix-loop-helix family member e40)
- MRPL19 (mitochondrial ribosomal protein L19)
- BCLAF1 (BCL2 associated transcription factor 1)
- NPRL2 (NPR2 like, GATOR1 complex subunit)
